Organism: Homo sapiens
Source: Enrichr library LINCS L1000 Chem Pert
Set type: genes differentially expressed after treatment with a drug or compound
Resource: https://clue.io/

Up-regulated or higher (63):
- RBMX (RNA binding motif protein X-linked)
- AP1M2 (adaptor related protein complex 1 subunit mu 2)
- BBS4 (Bardet-Biedl syndrome 4)
- EPHA3 (EPH receptor A3)
- DKK3 (dickkopf Wnt signaling pathway inhibitor 3)
- CTBP2 (C-terminal binding protein 2)
- NFATC3 (nuclear factor of activated T cells 3)
- PPIL2 (peptidylprolyl isomerase like 2)
- NOSIP (nitric oxide synthase interacting protein)
- C2 (complement C2)
- DNAI2 (dynein axonemal intermediate chain 2)
- GYPA (glycophorin A (MNS blood group))
- CCHCR1 (coiled-coil alpha-helical rod protein 1)
- HCN2 (hyperpolarization activated cyclic nucleotide gated potassium and sodium channel 2)
- SQOR (sulfide quinone oxidoreductase)
- ASXL2 (ASXL transcriptional regulator 2)
- PIGB (phosphatidylinositol glycan anchor biosynthesis class B)
- HEBP1 (heme binding protein 1)
- PGRMC1 (progesterone receptor membrane component 1)
- CCL18 (C-C motif chemokine ligand 18)
- TCERG1 (transcription elongation regulator 1)
- CYP51A1 (cytochrome P450 family 51 subfamily A member 1)
- CD86 (CD86 molecule)
- CDC40 (cell division cycle 40)
- DEPDC5 (DEP domain containing 5, GATOR1 subcomplex subunit)
- HAGH (hydroxyacylglutathione hydrolase)
- DSG2 (desmoglein 2)
- TMCC1 (transmembrane and coiled-coil domain family 1)
- CCL5 (C-C motif chemokine ligand 5)
- POP4 (POP4 ribonuclease P/MRP subunit)
- C1orf35 (chromosome 1 open reading frame 35)
- SATB1 (SATB homeobox 1)
- CREB3L1 (cAMP responsive element binding protein 3 like 1)
- CMKLR1 (chemerin chemokine-like receptor 1)
- IL6ST (interleukin 6 cytokine family signal transducer)
- JPT2 (Jupiter microtubule associated homolog 2)
- CYB5B (cytochrome b5 type B)
- EXTL1 (exostosin like glycosyltransferase 1)
- TSPAN3 (tetraspanin 3)
- NALF2 (NALCN channel auxiliary factor 2)
- BLVRB (biliverdin reductase B)
- ATF4 (activating transcription factor 4)
- VAV3 (vav guanine nucleotide exchange factor 3)
- BMP10 (bone morphogenetic protein 10)
- ASIC2 (acid sensing ion channel subunit 2)
- CPN2 (carboxypeptidase N subunit 2)
- SH3BP5 (SH3 domain binding protein 5)
- ANXA11 (annexin A11)
- RNH1 (ribonuclease/angiogenin inhibitor 1)
- CENPS (centromere protein S)
- P4HTM (prolyl 4-hydroxylase, transmembrane)
- CAPZA2 (capping actin protein of muscle Z-line subunit alpha 2)
- LCOR (ligand dependent nuclear receptor corepressor)
- APOE (apolipoprotein E)
- ATG9A (autophagy related 9A)
- HLTF (helicase like transcription factor)
- DNASE1L1 (deoxyribonuclease 1 like 1)
- MELK (maternal embryonic leucine zipper kinase)
- CREB1 (cAMP responsive element binding protein 1)
- HLF (HLF transcription factor, PAR bZIP family member)
- PROM1 (prominin 1)
- UBE2J1 (ubiquitin conjugating enzyme E2 J1)
- AIMP2 (aminoacyl tRNA synthetase complex interacting multifunctional protein 2)

Down-regulated or lower (45):
- CYP2A7P1 (cytochrome P450 family 2 subfamily A member 7 pseudogene 1)
- ACTL7A (actin like 7A)
- CBFA2T2 (CBFA2/RUNX1 partner transcriptional co-repressor 2)
- PROS1 (protein S)
- CYP1A2 (cytochrome P450 family 1 subfamily A member 2)
- FAM135A (family with sequence similarity 135 member A)
- ZNF821 (zinc finger protein 821)
- API5 (apoptosis inhibitor 5)
- DR1 (down-regulator of transcription 1)
- BRCA2 (BRCA2 DNA repair associated)
- PTMA (prothymosin alpha)
- LOX (lysyl oxidase)
- ASAP3 (ArfGAP with SH3 domain, ankyrin repeat and PH domain 3)
- COL4A3 (collagen type IV alpha 3 chain)
- NPM1 (nucleophosmin 1)
- JMJD7 (jumonji domain containing 7)
- BRAP (BRCA1 associated protein)
- ITGA5 (integrin subunit alpha 5)
- ALDOA (aldolase, fructose-bisphosphate A)
- PAGR1 (PAXIP1 associated glutamate rich protein 1)
- FZD9 (frizzled class receptor 9)
- SOS2 (SOS Ras/Rho guanine nucleotide exchange factor 2)
- CLCNKB (chloride voltage-gated channel Kb)
- REEP4 (receptor accessory protein 4)
- COX7A2 (cytochrome c oxidase subunit 7A2)
- MTCL1 (microtubule crosslinking factor 1)
- OR10J1 (olfactory receptor family 10 subfamily J member 1)
- AURKA (aurora kinase A)
- NOS3 (nitric oxide synthase 3)
- KAZN (kazrin, periplakin interacting protein)
- CYP2E1 (cytochrome P450 family 2 subfamily E member 1)
- ASGR2 (asialoglycoprotein receptor 2)
- AIMP1 (aminoacyl tRNA synthetase complex interacting multifunctional protein 1)
- BAZ2A (bromodomain adjacent to zinc finger domain 2A)
- BMP15 (bone morphogenetic protein 15)
- CLEC1B (C-type lectin domain family 1 member B)
- ITGB4 (integrin subunit beta 4)
- ZNF83 (zinc finger protein 83)
- AGXT (alanine--glyoxylate aminotransferase)
- APEH (acylaminoacyl-peptide hydrolase)
- ADD3 (adducin 3)
- ANK2 (ankyrin 2)
- DLEC1 (DLEC1 cilia and flagella associated protein)
- ERC2-IT1 (ERC2 intronic transcript 1)
- COX7B (cytochrome c oxidase subunit 7B)

Gene list: CPC015 HT29 6H-oxibendazole-10.0
